Set: CPC016 HEPG2 6H-pivmecillinam hydrochloride-10.0
Species: Homo sapiens
Database: Enrichr library LINCS L1000 Chem Pert
Set type: genes differentially expressed after treatment with a drug or compound
Resource: https://clue.io/

Up-regulated or higher (71):
- ACSF2 (acyl-CoA synthetase family member 2)
- ACSL5 (acyl-CoA synthetase long chain family member 5)
- AGPAT1 (1-acylglycerol-3-phosphate O-acyltransferase 1)
- AHCYL2 (adenosylhomocysteinase like 2)
- ANGEL2 (angel homolog 2)
- ARHGAP32 (Rho GTPase activating protein 32)
- ARHGAP33 (Rho GTPase activating protein 33)
- ATRAID (all-trans retinoic acid induced differentiation factor)
- CES2 (carboxylesterase 2)
- CHRNA2 (cholinergic receptor nicotinic alpha 2 subunit)
- CNOT7 (CCR4-NOT transcription complex subunit 7)
- CYP1A2 (cytochrome P450 family 1 subfamily A member 2)
- DGCR6L (DiGeorge syndrome critical region gene 6 like)
- EIF5A (eukaryotic translation initiation factor 5A)
- EXT1 (exostosin glycosyltransferase 1)
- FKBP1A (FKBP prolyl isomerase 1A)
- GRIN1 (glutamate ionotropic receptor NMDA type subunit 1)
- HAX1 (HCLS1 associated protein X-1)
- HBB (hemoglobin subunit beta)
- HFE (homeostatic iron regulator)
- HTR5A (5-hydroxytryptamine receptor 5A)
- IFI44L (interferon induced protein 44 like)
- INF2 (inverted formin 2)
- ING1 (inhibitor of growth family member 1)
- INPP5B (inositol polyphosphate-5-phosphatase B)
- IPO9 (importin 9)
- IQCH (IQ motif containing H)
- IVD (isovaleryl-CoA dehydrogenase)
- KBTBD11 (kelch repeat and BTB domain containing 11)
- KCND3 (potassium voltage-gated channel subfamily D member 3)
- KCNK5 (potassium two pore domain channel subfamily K member 5)
- KRT38 (keratin 38)
- L1CAM (L1 cell adhesion molecule)
- MAU2 (MAU2 sister chromatid cohesion factor)
- MEAK7 (MTOR associated protein MEAK7)
- NOS2 (nitric oxide synthase 2)
- NR0B1 (nuclear receptor subfamily 0 group B member 1)
- NR4A2 (nuclear receptor subfamily 4 group A member 2)
- NRF1 (nuclear respiratory factor 1)
- NRIP3 (nuclear receptor interacting protein 3)
- NSUN6 (NOP2/Sun RNA methyltransferase 6)
- NTS (neurotensin)
- NUDT18 (nudix hydrolase 18)
- OLFML2B (olfactomedin like 2B)
- OPRPN (opiorphin prepropeptide)
- PATJ (PATJ crumbs cell polarity complex component)
- PDE4DIP (phosphodiesterase 4D interacting protein)
- PGGT1B (protein geranylgeranyltransferase type I subunit beta)
- PHC1 (polyhomeotic homolog 1)
- PPFIBP2 (PPFIB scaffold protein 2)
- PPIA (peptidylprolyl isomerase A)
- PPID (peptidylprolyl isomerase D)
- PRDM5 (PR/SET domain 5)
- PRPF18 (pre-mRNA processing factor 18)
- PTPN13 (protein tyrosine phosphatase non-receptor type 13)
- PTPRJ (protein tyrosine phosphatase receptor type J)
- RANBP9 (RAN binding protein 9)
- RASGRP2 (RAS guanyl releasing protein 2)
- SLC25A46 (solute carrier family 25 member 46)
- SNHG20 (small nucleolar RNA host gene 20)
- TAFAZZIN (tafazzin, phospholipid-lysophospholipid transacylase)
- TAOK2 (TAO kinase 2)
- TFCP2 (transcription factor CP2)
- TLE6 (TLE family member 6, subcortical maternal complex member)
- TM6SF1 (transmembrane 6 superfamily member 1)
- TM9SF1 (transmembrane 9 superfamily member 1)
- TNFAIP8 (TNF alpha induced protein 8)
- WASHC3 (WASH complex subunit 3)
- ZFAND5 (zinc finger AN1-type containing 5)
- ZNF821 (zinc finger protein 821)
- ZNF83 (zinc finger protein 83)

Down-regulated or lower (58):
C1GALT1, ARHGAP25, BBX, UBE3B, RAB3A, BMP15, SLC35F6, ZSCAN12, ESRRA, ERLIN1, AK2, EPHA3, KCTD12, ASPH, FGA, CNTNAP1, CACNB1, CRIPT, DR1, FAM135A, ADGRE5, FXYD5, ABHD2, ADAMTS13, CD7,
CDK1, CMPK1, ATP6V0A2, CLN5, CTNNA1, AKAP8L, BTC, ATXN10, RFC2, CALR, EAF2, BMP1, TIMCC, KCNH4, COL11A2, GRIN1, APEH, GGA1, LHX1, ZSCAN16, AGL, HNRNPH2, CNOT6, ESS2, RNH1,
IGFBP1, AMOT, ZYX, SGCB, NSG1, ARID3B, ZZEF1, HADHB
